Genes Changed In dSPNs Of HdhQ170 Vs HdhQ20 PMID32681824
Mus musculus, Enrichr library HDSigDB Mouse 2021

Study: PMID:32681824
Set type: gene signatures collected for Huntington's disease research
Resource: https://www.hdinhd.org/

Genes (898):
Srf, Mef2d, Eif4a2, Gng4, Hlf, Npas4, Laptm4a, Cap1, Higd2a, Ndufb8, Rnf111, Strn, Mrpl39, Foxo1, Dusp14, Grm5, Parva, Rab6b, Chn1, Rpl4, Tatdn1, Jade2, Drap1, Shisa2, Eci3,
Cxcl14, Ubn2, Sdhaf4, Ndufc2, Fahd2a, Xrcc5, Antkmt, Ripor1, Kcnab1, Gprasp1, Cacna2d3, Kdm4b, Dpp8, Slc4a4, Wwc1, Mbd2, Rps6ka5, Itpka, Bex1, Rragd, Camk2n1, Gap43, Agap2, Slc25a23, Pnrc1,
Rbm3, Rplp1rt, Plk5, Pwwp2b, Bid, Mkrn1, St3gal5, Sema7a, Mctp1, Laptm4b, Arhgef9, Ppp1ca, Ppp3r1, Kcnj4, Srek1, Maoa, Gemin7, Enkur, Nav2, Camk2n2, Sh3bgrl2, Ndrg2, Zfyve28, Eef1a1, Ppp4r4,
Nhsl2, Arhgap5, Pde10a, Morf4l1, Arrb1, Wt1, Camk4, Sptbn2, Rbfox1, Ypel2, Dlg2, Srsf5, Pitpnm2, St6galnac5, Metap2, Crebrf, B2m, Zc3h12c, Rbm39, Spata13, Mark2, Sbk1, Polr2b, Cacng3, Tmem183a,
Sipa1l3, Ubald1, Atp2b1, Pygb, Cbx4, Tlk1, Morn2, Dnajc15, Pygm, Dcx, Nebl, Pde4dip, Ndufb11b, Mapk1, Brd4, Pgbd5, Vdac3, Zmiz2, Pcsk1n, Hmgn1, Krt9, Ppp3cb, Anxa5, Coch, Tspan6,
Ppp6r1, Phyh, Khsrp, Pou3f1, Akap6, Dlg4, Tceal5, Eif1ax, Morf4l2, Dcaf6, Eya1, Tonsl, Cst3, Gstm2, Itga9, Coro2b, Ash1l, Caln1, Scn4b, Aebp2, Plcb1, Tbc1d30, Mxd1, Camkv, Akr1a1,
Septin5, Cyfip2, Cacna1e, Fus, Pou4f1, Dis3, Ppp1r16b, Dleu7, Lrrc9, Nrep, Cox5a, Rab15, Prpsap1, Ubl5, Fam168b, Abcd2, Cdk13, Slmap, Atf7ip, Plekha5, Cdk19, Farsb, St8sia2, Pptc7, Fam43a,
Abi1, Neto1, Atg13, Gtf3c6, Ctnna1, Trmt2b, Abhd14b, Atox1, Prkcz, Foxg1, Gsk3b, Dhrs1, Igsf10, Ahdc1, Arhgap42, Baz1a, Fuom, Aoah, Pcdh20, Rpl32, Dmtn, Dusp7, Pacs1, Pou6f2, Pde1b,
Clasp2, Id4, Samd14, Ccdc122, Slc18b1, Foxo3, Ippk, Kdm3a, Snapin, Slc10a2, Tspoap1, Anln, Smc4, Ift22, Plekhg2, Necab1, Ciart, Bcl2, Hpca, Kcnq5, Rpl26, Tmem114, Gpr88, Gucy1a2, Ppp1r1b,
Rgs14, Lmo2, Agfg2, Dusp8, Gng5, Ccnd2, Inka2, Srrm2, Mif, Peli1, Entpd5, Ssbp4, Ifngr2, Trim9, Epyc, Tsn, Arl15, Tmem196, Ptms, Cplx2, Ttl, Olig1, Zswim6, Tbcb, Penk,
Egr1, Taok3, Dhtkd1, Per2, Bex3, Slc25a25, Sik1, Atxn1, Gng7, Kcnd2, Peli2, Akap5, Klhl4, Prdx1, Ppp2r5d, Skap2, Fam163b, Ndufb3, Agap3, Zbtb11, Ndrg3, Ctxn1, Per1, Hdac1, Tshr,
Cry1, Klhl5, Cdkl5, Tmsb4x, Smim10l1, Htr1b, Degs1l, Neto2, Arpp21, Atp2b2, Cacnb2, Nbdy, Copg1, Spred2, Drd1, Rasgrp1, Ahcyl1, Pcdhgc3, Usp31, Nagk, Nrip1, Snx13, Kdm2a, Jcad, Add1,
Spry2, Bag5, Ano3, Sytl2, Hmgn3, Ece2, Myt1l, Sat2, Dusp18, Prr14l, Iscu, Atp6v1b2, Mdh1, Gpx6, Kbtbd11, Ap1ar, Zwint, Timp2, Gpt2, Tmem229a, Akain1, Nus1, Mprip, Hrk, Lgals8,
Hecw2, Nav1, Lynx1, Tle1, Hmgn5, Srpk1, Nin, Calm1, Lpp, Sik2, Ablim2, Rnf169, Poglut3, Plk2, Dlgap3, Npas2, Cdk17, Arf3, Rmnd5a, Cacnb3, Ube2d3, Akt2, Dgkz, Ptcd1, Fgfr1op2,
Selenoh, Tcta, Cracdl, Abl2, Gpr158, Iqsec2, Spata2l, Mapk4, Rflnb, Ccnk, Spag7, E2f6, Dusp6, Ndfip2, Arhgap32, Zmynd8, Fez2, Ninj1, Pias1, Prdx2, Mtcl1, Enah, Mast3, Elmod1, Lingo3,
Fmc1, Mib1, Gfod1, Lrrc10b, Sh2d5, Gpr83, Hsdl2, Dock7, Rbm34, Inpp4a, Hsd17b11, Mrpl13, Rassf3, Limch1, Syt2, Klhl2, Gpm6b, Fam184b, Drd2, Dnmt3a, Zfas1, S100a10, Lzts3, Pura, Gpr26,
Wls, Ngef, Rcan2, Gdi1, Eid1, Srp9, Ebpl, Gprasp2, Spock3, Rgs20, Rufy3, Phactr1, Psat1, Dclk3, Pou3f3, Syne1, Egr4, Cpne9, Tlnrd1, Gripap1, Adcy5, Rnf6, Tead1, Trim37, Ivns1abp,
Dym, Bend3, Stat1, Ddx6, Zcchc14, Cep104, Kmt2a, Polr2a, Synpo, Ube2g2, Pcdh19, Calm2, Sipa1l1, Tuba1b, Cacnb1, Prkra, Tbc1d8, Fnbp4, Nop10, Trim11, Ckb, Camkk2, Tdrp, Rilpl1, Ski,
Nek7, Sccpdh, Cct5, Zeb1, Map3k3, Zbtb10, Tcerg1, Tceal9, Slc8a2, Sh3rf2, Stox2, Tacc1, Jup, Cttnbp2, Dagla, Zyx, Camkk1, Dnajb4, Rgs7bp, Atraid, Dstn, Camsap1, Dglucy, Scaper, Ndufa12,
Phyhip, Clspn, Dbp, Ppp3ca, Tnik, Grm4, Ubtf, Rgs4, Ctnnd2, Ppp1r12c, Pmepa1, Kcna4, Dclk1, Zswim5, Mink1, Aff3, Cnr1, Dock3, Maged1, Arid5b, Marcksl1, Ubl3, Dixdc1, Gsto1, Rhobtb2,
Garem1, Pdzd2, Cfap36, Sesn3, Mbd6, Nfe2l1, Erc2, Ptk2b, Gnao1, Hipk4, Vps26b, Syp, Zbtb18, Rarb, Fabp7, Tcp11l1, Cnksr2, Nr1d1, Cdh18, Atp1b2, Tpm1, Hivep2, Cyld, Tuba4a, Tbca,
Maob, Scn2b, Sdha, Naa50, Pdp1, Pitpnc1, Gcsh, Tef, Ppp2r5a, Taok1, Tceal3, Pacsin1, Gxylt1, Il17rc, Ppihl, Dab1, Tsen15, Shank3, Itpr1, Acap3, Insyn2b, Adora2a, Rgs9, Fat1, Msrb2,
Praf2, Ptpa, St8sia3, Smarcd1, Add2, Ier5, Gna11, Kctd1, Ldlrad4, Kctd17, Etnk1, Abi3bp, Sik3, Cast, Cdh4, Slc24a2, Limd1, Rps8, Tmem242, Kcnq2, Ddit4l, Pde8b, Snrpn, Hrh3, Rmnd5b,
Mbnl2, Brinp3, Stx1b, Tns1, Epb41l1, Gsdme, Ift74, Cx3cl1, Dock4, Cit, Rpl37rt, Nol3, Kcnip2, Mapk8ip1, Celf1, Agl, Selenow, Cers2, Ppia, Wipf2, Atg7, Stmn2, Ogt, Flywch2, Rps6ka4,
Tesc, Camk2d, Bcl11b, Slc41a1, Rasd2, Tpm2, Kdm3b, Prkci, Dgkb, Timp3, Myo18a, Rpl13, Lrrtm1, Gramd1b, Ankrd33b, Abca1, Per3, Rgs10, Ptpn4, Ywhaq, Ankrd35, Trappc1, Prkce, Scrn1, Napa,
Pitpnm3, Mlf2, Hes6, Kcnk2, Smad4, Tcp11l2, Fam120a, Smim26, Mxi1, Cdk5r1, Grm1, Git1, Eif3e, Tiam2, Copa, Nckap1, Zmat3, Foxp1, Fosl2, Zmat4, Psme1, Zmiz1, Pdxk, Glrx, Srgap3,
Diras2, Ajm1, Gnb5, Syndig1l, Myh14, Kalrn, Myo6, Sort1, Tagln3, Baiap2, Commd3, Dlgap2, Camk1d, Cdc42, Htt, Srp14, Tns2, Cep128, Acvr1c, Kcnb1, Hpcal4, Gpr155, Ptpn11, Rps24, Cdk7,
Rpl39, Nomo1, Rpl7, Gask1b, Rap1gap, Ark2c, Dazap2, Pard3, Fbxl16, Ggact, Srm, Spred1, Mapk6, Auts2, Socs7, Rbm28, Mbnl1, Psd, Rnf44, Dab2ip, Psme2, Rbm11, Sntb2, Ccng2, Gzf1,
Pfkfb3, Ndufv3, Ric8b, Pde7b, Rps9, Mtpn, Rdx, Mro, Lin7c, Bsn, Atp6v1f, Ankrd45, Pdpk1, Grik2, Ankrd11, Fpgt, Dpysl3, Ppp2r2a, Trak1, Meaf6, Prkcb, Ttc3, Ppm1f, Hras, Ppp1r1a,
Unc13a, Srebf2, Ndufb5, Fmnl1, Cic, Rab11fip3, Ankrd13a, Tpmt, Bnip2, Midn, Septin3, Rprm, Prr13, Sox11, Nr3c1, Dach1, Parl, Arhgap33, Ptpn5, Etv5, Nacc1, Smad3, Inpp5j, Homer1, Sec14l1,
Wipf3, Eif5, Ppp1r9b, Cipc, Nr4a3, Sbno1, Cct2, Tjp1, Sf3b6, Chst1, Rlim, Emx2os, Ralgapa1, Arpp19, Ppp1cb, Cirbp, Ppp1r9a, Thsd7a, Dusp1, Sertad2, Ago2, Hdac11, Klhdc2, Gas7, Atp2a2,
Inppl1, Abi2, S100b, Elmo1, Efnb3, Ubxn2b, Ahi1, Sh3bgrl3, Gng3, Cdkn1a, Ago4, Tnnt2, Crip2, Prnp, Hspa8, Ndst4, Tmem238, Ndrg4, Trerf1, Fam3c, Bcr, Enc1, Tcf7, Kazn, Rasgef1a,
Prima1, Gpcpd1, Rnf144a, Arel1, Lrrn3, Dennd11, Nr4a1, Thoc7, Gsg1l, Rapgefl1, Synpo2, Scg5, Ccm2, Lpcat4, Tmod2, Peg10, Chd4, Map3k12, Map6d1, Dpy19l3, Mdga2, Psd3, Smpd4, Tsc1, Uqcrh,
Cbx6, Gprin3, Mamld1, Osbpl8, Sorcs2, Rapgef4, Hint1, Dnai4, Hipk1, Tnks2, Mn1, Inf2, Ralgps2, Selenom, Faf1, Zbtb7a, Rpl35a, Rapgef2, Tmem263, Romo1, Cited2, Camk2b, Egr3, Rps20, Sfmbt2,
Rps4x, Snx12, Plcb3, Pcbd2, Cnst, Akap9, Spaca6, Zfhx2, Ddn, Vrk1, Egr2, Mgst1, Arhgap20, Atf6, Wnt8b, Jph4, Cox7b, Atl2, Ppp1r37, Faim2, Imp4, Ahnak, Pgam1, Cxxc4, Msl1,
Syngap1, Nedd8, Tmem243, Gas5, Mtx3, Onecut1, Kdm7a, Pcp4, Msi1, Cox6b1, Sec14l3, Lsm14a, Anks1b, Gpd1, Klf9, Ngrn, Smurf1, Fbxl3, Nedd4l, Atat1, Hacd2, Iqsec1, Wwtr1
